Gene set: OR10Z1 knockdown 96h HT29
Species: Homo sapiens
Database: Enrichr library L1000 Kinase and GPCR Perturbations
Set type: genes differentially expressed after knockdown, knockout, mutation or overexpression of the named gene
Resource: https://clue.io/

Up-regulated or higher (300):
ABHD14A, ACHE, ACSL3, ADARB2, AFF3, AGTR2, ALG12, ALPI, AMELX, AP4E1, ASIC1, BAD, BAIAP2L2, BBS9, BMP10, BMP8B, BTG3, C22orf31, CACNA1F, CACTIN, CATSPERB, CCR8, CD47, CDY1, CDYL,
CEMP1, CEP131, CEP290, CFHR5, CHRNA4, CIAO1, CLDN9, CORO1B, CPS1-IT1, CRHBP, CRYBA2, CRYBB3, CTAG2, CTAGE1, CTAGE11P, CYP11B2, CYP27A1, DCAF15, DHRS7, DHX34, DLGAP2, DNAJC4, DNM2, DOP1B, DUX4L8,
E2F2, EEF1A1, EEF1G, EHMT1, EPHB2, ERC2-IT1, ERN2, ESS2, FAM13C, FAM149B1, FAM204A, FAM224A, FAM89B, FARS2, FARSA, FBLN2, FGF16, FOXO3, FSCN2, FXYD7, GDE1, GDF11, GHSR, GMEB2, GNAT1,
GNL1, GP5, GPR162, GPR25, GRK1, GSK3A, GUCY2C, H1-1, H2AC15, H2AC4, H4C6, HCN2, HDLBP, HES1, HES2, HIVEP3, HKDC1, HNF1A, HNRNPDL, HOXB5, HRG, HRH2, HRH4, HS3ST3B1, HTN1,
HTR7, IFNA1, IFNA2, IFNA21, IFNA5, IGHA1, IL12B, IL15, IQCH, IRGC, IRS4, ITPKA, JAK3, KCNK10, KCTD17, KIF25-AS1, KIF5C, KIR2DL1, KLHL20, KLHL28, KPTN, KREMEN2, KRT19P2, KRT3, KRT32,
KRT9, LARS2, LDHA, LETM1, LGALS13, LILRA3, LIMA1, LIN37, LINC00597, LOC100287483, LOC51145, LOC729164, LPIN1, LUC7L2, MAB21L2, MAGEB4, MAP2K7, MAP3K10, MAPK3, MAPK8IP1, MAPRE3, MC2R, MCF2L2, MEF2D, MIA2,
MLL4, MLNR, MOBP, MR1, MROH9, MSI1, MTA2, MTHFR, MTMR10, MTSS1, MUSK, MYBPC3, MYCL, MZF1, NAV3, NCOA3, NECTIN1, NELFA, NGB, NGDN, NGRN, NIPAL3, NPC1, NUDT7, NXPH4,
NYX, OPCML, OPRD1, OPRL1, OR10C1, OR12D3, OR7A5, OR7E19P, OSM, PARVB, PCDHA10, PCDHA5, PCDHGA1, PDCD2, PDCD4, PDE7B, PDLIM7, PDX1, PEAK1, PFKFB1, PFKFB4, PHACTR1, PIAS3, PLEKHA2, PNMA3,
POFUT2, POMT2, PON1, POU3F3, PPDPF, PPIA, PPIL6, PPP2R5A, PRKAA2, PRKCE, PRX, PSMF1, PURG, QPRT, QTGAL, RAB1B, RABEP2, RABL6, RBMS3, RFNG, RFPL3S, RING1, RNF126, RNF138, RORB,
RPL13P5, RPL18, RPL32, RPL39, RPS10, RPS20, RPS27, RREB1, SAYSD1, SDK2, SEC23IP, SEMA6B, SENP7, SEPTIN2, SH3BP4, SHANK1, SHOX, SIGLEC8, SIM2, SIX5, SLC10A3, SLC22A13, SLC22A7, SLC25A1, SLC26A1,
SLC26A2, SLC26A3, SLC6A2, SLC6A9, SLC9A2, SMR3B, SNTB2, SOCS1, SPACA1, SPATA1, SPO11, SSTR1, SSX3, STAG2, STXBP5L, TAF9B, TCL6, TCP11, THAP9, THOC6, TLR6, TMEM33, TNK2, TONSL, TPT1,
TRAPPC3, TRIM3, TRPC7, TSR2, TTC21B, TUBA8, TUBB7P, TXNRD2, UGDH, VCPIP1, VDAC1, VPS35L, VPS39, WDR1, WFDC8, XAB2, XPOT, XYLB, ZBP1, ZMYM1, ZNF205-AS1, ZNF446, ZNF471, ZNF549, ZNF780B

Down-regulated or lower (300):
ADAM22, RPS12, RPS18, HNRNPH3, RETREG3, MFN1, GNPDA1, BEST2, MED9, KIF2A, CPM, IFT52, GK, CMPK1, ZNF623, PLEKHA8P1, KLK14, CDH7, C1orf116, PPP2R3B, EXOSC5, GABBR1, SETD4, SRRM1, GNB1,
LINC01963, POLA1, EFR3B, APOE, C11orf58, TUSC3, PLEK, CROCC, PEX26, CD48, PUS7L, BAG1, YBX3, CENPA, PSMD5, STX17, B3GAT1, LOC81691, HLA-DRA, CCT6B, KIFBP, NRF1, MYEF2, VSIG10, H2BC9,
CSDC2, EXD2, EFCC1, SLC41A3, PHTF1, MAPKAPK5, MTHFD2L, SMARCD3, PUM3, CHAF1A, NOL8, OR7E47P, BZW2, DNTTIP2, C16orf95, MNAT1, NSL1, CORO1C, LSM3, ARID4A, OTUD4, NUDT13, FDFT1, FAM76A, RFWD3,
TRIP11, B3GALNT1, MITF, KRT38, GJB3, GRK4, PPY2P, MDM2, HACD3, POLR3G, EIF2S3, MYO9B, TMEM242, CELA2A, EGF, EIF3A, C8orf44, KIF24, NOS3, RMDN3, SRSF10, RER1, MTO1, THRA, TRO,
SPCS3, SHC3, CSDE1, AIMP1, CFAP74, COLEC10, RRP9, CPSF6, NDRG2, ZNF239, FICD, DGCR8, GHR, BICRAL, CD36, GTF2E2, CSRP1, E2F1, GPR3, NLE1, RXFP3, BCL2, PSMA1, EXOSC2, KIF26B,
GPN1, ZRSR2, SLC14A2, CDK7, LBR, REXO4, PCNA, CEACAM6, URB1, COX17, HIRIP3, ISOC1, YJU2, OR7E156P, RYK, ZNF835, BTRC, FKBPL, ZNF174, PTPRS, ATR, CIDEA, CCDC7, MFF, FXN,
ING2, DLG2, MYO5A, TES, ASPHD1, TEX11, RSU1, DCK, IKZF5, FIRRM, TMBIM1, SLC25A14, RLN2, CHRNA5, ARMCX4, TARDBP, PSMD7, RAB5IF, PART1, TALDO1, MBD4, POPDC2, CCDC87, ROR2, PAPPA,
KLHL11, UTP3, PALS2, UBP1, TNIP1, MAPKAPK2, AGER, GDAP2, ENTR1, EN2, WNT2, NT5DC3, HTR1A, CALM1, CGGBP1, NTRK3, TMSB15B, NFATC4, KIAA1661, GOSR2, POR, ANKRD1, BRAP, LHFPL6, ZNF550,
ADGRB3, NAGK, PARP8, ARCN1, CFAP46, FEV, PRORP, AGL, DLEU1, PDS5B, PYGO1, LYZL6, NUFIP1, ALG5, DOK3, MADD, RABEPK, TIMM10, OPA1, CELF3, IPPK, TDRD3, MED17, EIF5, EPB41L4A,
GAN, DUSP3, PPP1R8, OGFRL1, TEP1, THEM6, GATA3, KCNE5, PIK3IP1, ITGAE, ZNF257, SEMA4A, SSR4, PGAP2, IBA57, ZNF264, GP2, MRPS2, RFC3, CIDEC, CD4, ASPA, HUS1, NCAPD3, MAK16,
SYNDIG1, ZC3H7A, MISP, ECHDC3, GTF2B, LOC730227, PIGA, FOLR2, SEC31B, CHRNA2, MRPL13, SALL2, MOS, ZKSCAN4, CRYBB2P1, RGS13, FUBP1, CRELD2, CTDNEP1, MORF4L1, ZNF304, STX11, AP2A2, IFNA6, TRPV5,
USB1, SUV39H1, SMG6, PPP2R2D, FANCA, HSD17B7, EPHA1, RPL3L, OR12D2, ATP6V0A4, RPIA, MED8, SLC25A22, TOGARAM1, PIK3C3, FAM66D, LTA4H, ACRV1, FGF23, MAP3K5, CTRL, G3BP1, PADI1, DNAJB12, ATIC
